Gene list: Clopidogrel-400 mg/kg in Corn Oil-Rat-Bone marrow-5d
Species: Rattus norvegicus
Database: Enrichr library DrugMatrix
Set type: genes differentially expressed in rat or human cells and tissues after a compound
Resource: https://ntp.niehs.nih.gov/drugmatrix/

Up-regulated or higher (286):
Abcb6, Acsl4, Adam15, Adsl, Afg3l2, Akap17a, Akr1a1, Amfr, Angel2, Ankrd13c, Arhgef3, Arl4a, Armc5, Arrb2, Arrdc1, Asb6, Asic3, Atg101, Atg12, Atg16l1, Atp5mf, Atp6ap2, Atp6v1a, Bach1, Baz1b,
Bpgm, Brd7, Brpf1, Bud23, Bzw1, C1qa, C1qbp, Ccdc22, Ccl6, Cd2bp2, Cd53, Cdca8, Cdipt, Cdk11bl1, Cdkn3, Cdv3l1, Cep85, Cerk, Chchd3, Chordc1, Churc1, Cic, Clk4, Cln6, Cmss1,
Cnot9, Cog2, Col1a1, Commd8, Comtd1, Cox14, Cox17, Coxfa4l3, Cpap, Cwc22, Cwc27, Cxcl12, Cyp51, Ddx27, Ddx39a, Dennd6a, Dhx16, Dhx38, Dis3l, Dnajc15, Dnase1l3, Eef1b2, Ehd1, Eif2s1, Eif3h,
Etf1, Etfb, Ewsr1, Ezr, Fam120a, Fam98a, Fam98c, Fancd2, Fbl, Fbxl3, Fem1b, Flna, Foxa3, Gbe1, Ggh, Git2, Glb1, Glod5, Glrx3, Glul, Gmfg, Gnb1, Gpsm3, Gripap1, Guk1,
H1f0, Hbs1l, Hdac1, Hdgfl2, Hmbs, Hmga2, Hmgb1, Hmgn1, Hnrnpk, Hnrnpm, Hrg, Hypk, Ifrd1, Ikzf5, Ints13, Itm2c, Itpa, Jak3, Kank1, Kat2b, Lamp1, Lamtor4, Laptm5, Lig1, Limd2,
LOC120101643, LOC312678, Lsm5, Luc7l2, Lyar, Lyl1, Macroh2a1, Manf, Mcm3ap, Med11, Med4, Mfn2, Mgmt, Mif, Mki67, Mkrn1, Mmp14, Mmp9, Morc3, Mrpl28, Mrps12, Mrps35, Msl2, Msl3, Mtarc2,
Mthfd1l, Mthfd2, Mvd, Ncbp1, Ndufa3, Ndufaf8, Ndufb7, Ndufb8, Nlgn2, Nme1, Nob1, Nsun2, Nudt16l1, Nufip1, Numa1, Nup107, Oas1k, Oip5-as1, Optn, Osgep, Otud4, Patz1, Pecr, Pex5, Pgap6,
Pik3cd, Pmpca, Polr1h, Popdc2, Ppa1, Ppp4r2, Prcc, Prmt2ip, Prpf4b, Prps1, Prr13, Psmb3, Psmb4, Psmc2, Psmc4, Psmd2, Psme4, Ptcd3, Ptpn6, Pts, Puf60, Pum3, Pus1, Rab24, Ran,
Rassf5, Rbm10, Rfc1, RGD1561181, Rnpep, Rnps1, Rpia, Rpl21, Rpl32, Rpl35a, Rpl39, Rps17, Rps3a, Rps6, Rps8, Rreb1, Rsad2, Rsl1d1, Rsrc2, Sap18, Sart3, Septin9, Serbp1, Sf3a3, Sf3b2,
Sirt7, Slc16a3, Smap2, Smg9, Snw1, Son, Spcs3, Spop, Sptbn1, Srp68, Srsf3, Ssb, Stk10, Stmn1, Stn1, Sumo3, Syvn1, Tacr1, Tap1, Tbce, Tbpl1, Tcp1, Tgfbr1, Timm8a1, Tlnrd1,
Tmed9, Tmem208, Tmem256, Tmem50a, Tmod3, Tmpo, Tnpo3, Tor1aip1, Tpsb2, Trim35, Triobp, Ttc13, Ttc7b, Ttn, Txnip, Ube2f, Ube2r2, Ubl3, Uqcrc2, Uqcrh, Urod, Usf2, Usp3, Vdac2, Wdr13,
Xpo1, Xpo7, Ythdf1, Zc3h15-ps3, Zc3h7a, Zdhhc16, Zfand6, Zfp868, Zfx, Zmat2, Zup1

Down-regulated or lower (314):
Abi1, Abtb1, Acta2, Adgre5, Akt1, Akt2, Alas2, Alox15, Alox5ap, Alpk3, Ap1s2, Arf5, Arhgdib, Arl5c, Arl6ip5, Armc8, Asns, Asxl1, Atosb, Atp1b3, Atp5f1d, Atp5mc2, Atp5mc3, Atp5pb, Babam2,
Banf1, Bcap31, Bcas2, Bnip3l, Brd2, Bsg, Bst1, C1qb, C1qc, Ca2, Calm2, Capn15, Ccna2, Ccni, Ccz1, Cd36, Cd37, Cd48, Cd63, Cd74, Cdc25b, Cdc42, Cenpt, Cfl1, Cib1,
Cmtm7, Cnot8, Cnppd1, Cnpy3, Comt, Copa, Cope, Copz1, Cox5a, Cox7b, Cpeb4, Creg1, Csrp1, Ctbp1, Ctla2a, Ctsz, Cul3, Cxxc5, Cyb5a, Cycs, Dapk1, Ddx42, Ddx6, Dennd4b, Dhrs11,
Dock8, Dohh, Dstn, Dusp2, Dusp7, Dynll1, Eef1e1, Eif4e2, Eif4ebp1, Eif5, Emb, Exosc5, Faap24, Fbh1, Fbxo9, Fcnb, Fech, Fermt3, Fhl1, Fmnl3, Fth1, Furin, Fxr2, Gabarap, Gclm,
Gdi2, Gp5, Gpnmb, Gsta2, Gstp1, Gypc, H2ax, Haus4, Hck, Hemgn, Hipk1, Hk1, Hmgb2, Hmox1, Hnrnpa1, Hnrnpf, Hopx, Hp, Hprt1, Hspa5, Hspa8, Hspe1, Ibsp, Idh3g, Ifit1,
Igfbp5, Il2rg, Incenp, Isca1, Jchain, Katnbl1, Kcna2, Kel, Kgd4, Khk, Pnp, Lage3, Lbr, Lcn2, Ldha, Ldhal1, Lgals3bp, LOC120102456, LOC366772, LOC685548, Lrba, Lrg1, Lyz2, Maf1, Mat2b,
Mbd3, Mdh2, Med25, Memo1, Mgat3, Mgst1, Micos10, Mier1, Mknk1, Mmp2, Mpp1, Mpst, Mrpl53, Mrps23, Mrps5, Myh9, Mylk2, Ndufb10, Ndufb11, Ndufb5, Nedd4, Nfe2, Nin, Nkg7, Npm1,
Nptxr, Npy, Nudt21, Ostf1, P4hb, Pabir1, Pan3, Papss1, Pcbp1, Pck2, Pcna, Pdia3, Pgk1, Pgls, Phospho1, Pklr, Plac8, Pld2, Pole4, Ppp1cb, Ppp1cc, Ppp1r9b, Ppp2r1b, Ppp4r3a, Prc1,
Prdx1, Prdx2, Prdx4, Prg2, Prph, Psma1, Psma2, Psma4, Psma6, Psmb10, Psmb7, Psmd3, Psme1, Ptpa, Ptpn11, Pttg1ip, Pycard, Rab11b, Rab5if, Rack1, Raly, Rb1, RGD1564906, Rgs19, Rhog,
Rmnd5a, Rnasek, Rnf10, Rnf5, Rpl10, Rpl10a, Rpl23, Rpl29, Rpl6, Rps10, Rps15, Rps19, Rps20, Rps5, Rpsa, Rrm1, Rrp1, Rrp7a, RT1-Da, S100a4, S100a9, Sars1, Scn4a, Scoc, Sdcbp,
Selenbp1, Selenof, Selenop, Selenow, Septin5, Serf2, Serpini2, Sft2d1, Sh3bgrl3, Skap2, Slc25a3, Slc4a1, Smad5, Smim14, Snrpb, Snx3, Sod1, Srgn, Srsf11, Srsf5, Ssr2, Stk38, Stmp1, Sub1, Sypl1,
Tagln2, Tbca, Tfrc, Tln1, Tmcc2, Tmed7, Tmem14c, Tnip1, Tpm4, Tprg1l, Tpt1, Trak2, Tram1, Trim28, Trim5, Trir, Tsc22d4, Tspan3, Tspan8, Tuba1b, Tubb4b, Tubb5, Txn1, Tyrobp, Ube2b,
Ube2v2, Ucp2, Uhrf2, Unc119, Usp32, Usp7, Vim, Vps25, Wbp2, Wdr1, Ypel4, Ywhah, Zbtb7a, Zfp644
